# CPC006 A549 6H-lonidamine-177.6

Organism: Homo sapiens
Source: Enrichr library LINCS L1000 Chem Pert
Set type: genes differentially expressed after treatment with a drug or compound
Resource: https://clue.io/

Up-regulated or higher (83):
- DCAF10 (DDB1 and CUL4 associated factor 10)
- HEY1 (hes related family bHLH transcription factor with YRPW motif 1)
- HEMK1 (HemK methyltransferase 1, mitochondrial release factors N(5)-glutamine)
- ZXDB (zinc finger X-linked duplicated B)
- GNG5 (G protein subunit gamma 5)
- CLDN7 (claudin 7)
- DICER1 (dicer 1, ribonuclease III)
- ESR1 (estrogen receptor 1)
- CLTA (clathrin light chain A)
- NAXD (NAD(P)HX dehydratase)
- APOE (apolipoprotein E)
- AURKA (aurora kinase A)
- DPT (dermatopontin)
- HNRNPH2 (heterogeneous nuclear ribonucleoprotein H2)
- DNAJC12 (DnaJ heat shock protein family (Hsp40) member C12)
- APC2 (APC regulator of Wnt signaling pathway 2)
- PRKAG2 (protein kinase AMP-activated non-catalytic subunit gamma 2)
- DDX28 (DEAD-box helicase 28)
- BCL2L14 (BCL2 like 14)
- PPARG (peroxisome proliferator activated receptor gamma)
- SIKE1 (suppressor of IKBKE 1)
- CARMIL1 (capping protein regulator and myosin 1 linker 1)
- CHCHD7 (coiled-coil-helix-coiled-coil-helix domain containing 7)
- SLC25A13 (solute carrier family 25 member 13)
- STX1A (syntaxin 1A)
- ADCYAP1 (adenylate cyclase activating polypeptide 1)
- EHMT1 (euchromatic histone lysine methyltransferase 1)
- APOC4 (apolipoprotein C4)
- FAM120A (family with sequence similarity 120 member A)
- EPOR (erythropoietin receptor)
- BTF3P11 (basic transcription factor 3 pseudogene 11)
- HLTF (helicase like transcription factor)
- ATP11A (ATPase phospholipid transporting 11A)
- PHKB (phosphorylase kinase regulatory subunit beta)
- HDAC6 (histone deacetylase 6)
- ADH5 (alcohol dehydrogenase 5 (class III), chi polypeptide)
- ETV2 (ETS variant transcription factor 2)
- ZC3H7B (zinc finger CCCH-type containing 7B)
- SLC27A3 (solute carrier family 27 member 3)
- SLC5A6 (solute carrier family 5 member 6)
- LOX (lysyl oxidase)
- MNAT1 (MNAT1 component of CDK activating kinase)
- REX1BD (required for excision 1-B domain containing)
- ZXDC (ZXD family zinc finger C)
- CDH3 (cadherin 3)
- NOSIP (nitric oxide synthase interacting protein)
- ATP6V0E1 (ATPase H+ transporting V0 subunit e1)
- C2CD5 (C2 calcium dependent domain containing 5)
- GPD2 (glycerol-3-phosphate dehydrogenase 2)
- GNL3L (G protein nucleolar 3 like)
- TRIM13 (tripartite motif containing 13)
- MAIP1 (matrix AAA peptidase interacting protein 1)
- AP2S1 (adaptor related protein complex 2 subunit sigma 1)
- ANKRA2 (ankyrin repeat family A member 2)
- CIZ1 (CDKN1A interacting zinc finger protein 1)
- NOS3 (nitric oxide synthase 3)
- FBXO24 (F-box protein 24)
- FAM53B (family with sequence similarity 53 member B)
- MIIP (migration and invasion inhibitory protein)
- ASRGL1 (asparaginase and isoaspartyl peptidase 1)
- ASB4 (ankyrin repeat and SOCS box containing 4)
- COLGALT2 (collagen beta(1-O)galactosyltransferase 2)
- BRCA2 (BRCA2 DNA repair associated)
- COL8A2 (collagen type VIII alpha 2 chain)
- ZWILCH (zwilch kinetochore protein)
- CCL5 (C-C motif chemokine ligand 5)
- COL4A3 (collagen type IV alpha 3 chain)
- CD40 (CD40 molecule)
- CLCNKB (chloride voltage-gated channel Kb)
- CA4 (carbonic anhydrase 4)
- CYP2J2 (cytochrome P450 family 2 subfamily J member 2)
- PKP3 (plakophilin 3)
- GRID2 (glutamate ionotropic receptor delta type subunit 2)
- UBE2C (ubiquitin conjugating enzyme E2 C)
- PYY (peptide YY)
- CBLB (Cbl proto-oncogene B)
- JUN (Jun proto-oncogene, AP-1 transcription factor subunit)
- TEDC2 (tubulin epsilon and delta complex 2)
- ITGA4 (integrin subunit alpha 4)
- SNCA (synuclein alpha)
- OGT (O-linked N-acetylglucosamine (GlcNAc) transferase)
- CCL25 (C-C motif chemokine ligand 25)
- AHCYL2 (adenosylhomocysteinase like 2)

Down-regulated or lower (34):
ACTR5 AKT1 ARHGEF17 CDC45 DDX10 EED GABRR2 GADD45A GM2A GNRHR GOLPH3 GUF1 HSPA1A HTR5A ITGB5 NXT1 POLR1HASP PPP1R17 SESN1 SMIM2 TMCO1 TMEM97 XBP1 ZNF839 ZNF84
ZNF93 ZNHIT1 ZNRF4 ZP2 ZRSR2 ZSCAN12 ZSCAN16 ZYX ZZEF1
